# bendroflumethiazide-3415

Organism: Homo sapiens
Source: Harmonizome dataset CMAP Signatures of Differentially Expressed Genes for Small Molecules
Set type: small molecule perturbation
Association: gene-small molecule associations by differential expression of gene following small molecule perturbation
Measurement: gene expression by microarray

Increased expression (97):
MTA2 WDR62 LIG3 MCAM TUBA3C ICAM1 IDI2-AS1 GPATCH4 EXOC7 GBP1 ATP6V1D FKBP8 TMPRSS3 CBLIF COMT TMOD1 NT5E KATNB1 HPGD INCENP H4C4 SLC7A2 PLEKHG3 ODAD2 POLR3C
VPS33A PARD6B MIIP ADAP1 TPP1 CDK13 ITPK1 SNAPC2 GIT2 SAFB UNC119 PMAIP1 DOC2A TDRKH TK2 NR4A1 RARA EGR3 ZNF444 MEFV ARHGDIA APOM PLAUR IL1B MAP4K2
PCGF3 SUN2 H1-3 STRN3 MAP9 LMAN1 APBB2 SMIM8 MDM4 INSR ARHGEF12 NEURL1 PIM2 MTCL2 WDR55 BRPF1 PTPRM TNFRSF10C RGS12 AEN NPFFR1 GPR4 MSMB H2AC16 MFSD11
CTTN RASAL2 MYBL1 STK4 WSCD1 ITPKB TFPI2 EXPH5 SPACA9 TMCO6 NUP188 ADAM15 CD82 TGM2 NFIB MUC3A STEAP4 OLFML2A FADS3 TSGA10 CDH6 GBP2

Decreased expression (99):
ABHD18 ABTB2 AGO1 ALDH1A3 AP1B1 ARMC7 ASAP1 BCL11B BCL9 BTBD3 CALCOCO1 CAPN1 CASD1 CBX7 CEP72 CEP97 CLMN CNKSR1 CNP COL4A5 DGKD E2F1 EFNA3 ENC1 EPB41L5
EPHA4 ERCC4 EVPL FANCE FBXL2 FGD6 FKBP14 FMO4 FOXK2 FURIN FUZ GBF1 GIPC1 GLS2 GRAMD4 GTF2IRD1 GTF3C5 HIRA HOXC13 HSD17B11 IGFBP6 IGSF1 IREB2 KDM5C LINC00339
LRP5L LZTR1 MBOAT2 MED15 MID1IP1 MRNIP MTHFSD NEO1 OGDH P2RY6 PALS2 PANK4 PGPEP1 PRRG2 RIPK4 RNF170 RPRM SCAP SCML2 SHARPIN SHPK SIK1 SIRT2 SLC20A2 SLC37A1
SLC38A10 SLC41A3 SLC4A2 SPSB1 STEEP1 SUSD6 TBL1XR1 TEAD3 TESK2 THBS3 TPRA1 TRAPPC11 TRIM28 TSPYL2 TTC23 UBL4A VPS39 VWA1 WDR76 ZFP30 ZFTA ZNF268 ZNF350 ZNF652
